Compound: naftifine
Species: Homo sapiens
Database: DSigDB
Evidence: expression signature from Connectivity Map microarrays

Up in MCF7 cells (16):
CHAC1, ASNS, DDIT3, VEGFA, PCK2, NFIL3, GRB10, PMAIP1, MAFF, INHBE, CD55, GDF15, DDIT4, SLC7A11, ATF3, HMOX1

Up in PC3 cells (2):
PIP5K1A, GDF15
